Gene set: CPC012 MCF7 24H-k784-3187-10.0
Species: Homo sapiens
Database: Enrichr library LINCS L1000 Chem Pert
Set type: genes differentially expressed after treatment with a drug or compound
Resource: https://clue.io/

Up-regulated or higher (141):
- AAK1 (AP2 associated kinase 1)
- ABCA1 (ATP binding cassette subfamily A member 1)
- ABHD2 (abhydrolase domain containing 2, acylglycerol lipase)
- ACTG1 (actin gamma 1)
- ACTR1A (actin related protein 1A)
- ADRA1A (adrenoceptor alpha 1A)
- AK2 (adenylate kinase 2)
- ALDH3A1 (aldehyde dehydrogenase 3 family member A1)
- ALDOB (aldolase, fructose-bisphosphate B)
- ALG12 (ALG12 alpha-1,6-mannosyltransferase)
- AMBP (alpha-1-microglobulin/bikunin precursor)
- AMT (aminomethyltransferase)
- AMZ2 (archaelysin family metallopeptidase 2)
- ANKRD12 (ankyrin repeat domain 12)
- ANO1 (anoctamin 1)
- ANO2 (anoctamin 2)
- ANP32A (acidic nuclear phosphoprotein 32 family member A)
- APBB2 (amyloid beta precursor protein binding family B member 2)
- APEH (acylaminoacyl-peptide hydrolase)
- APOE (apolipoprotein E)
- AQP7 (aquaporin 7)
- ARHGAP25 (Rho GTPase activating protein 25)
- ARHGEF10 (Rho guanine nucleotide exchange factor 10)
- ARMH3 (armadillo like helical domain containing 3)
- ARPC2 (actin related protein 2/3 complex subunit 2)
- ASB4 (ankyrin repeat and SOCS box containing 4)
- ASMTL (acetylserotonin O-methyltransferase like)
- ASRGL1 (asparaginase and isoaspartyl peptidase 1)
- ATG9A (autophagy related 9A)
- ATP8B3 (ATPase phospholipid transporting 8B3)
- ATRAID (all-trans retinoic acid induced differentiation factor)
- B3GALT1 (beta-1,3-galactosyltransferase 1)
- B9D2 (B9 domain containing 2)
- BAG4 (BAG cochaperone 4)
- BAZ2A (bromodomain adjacent to zinc finger domain 2A)
- BBS4 (Bardet-Biedl syndrome 4)
- BCR (BCR activator of RhoGEF and GTPase)
- BHLHE40 (basic helix-loop-helix family member e40)
- BNC2 (basonuclin zinc finger protein 2)
- BNIP3 (BCL2 interacting protein 3)
- BTN3A3 (butyrophilin subfamily 3 member A3)
- BUB1 (BUB1 mitotic checkpoint serine/threonine kinase)
- C11ORF48
- CACFD1 (calcium channel flower domain containing 1)
- CAPG (capping actin protein, gelsolin like)
- CAPZA2 (capping actin protein of muscle Z-line subunit alpha 2)
- CAV2 (caveolin 2)
- CBX8 (chromobox 8)
- CCDC22 (CCC complex scaffolding subunit CCDC22)
- CCL5 (C-C motif chemokine ligand 5)
- CCR3 (C-C motif chemokine receptor 3)
- CCR9 (C-C motif chemokine receptor 9)
- CD209 (CD209 molecule)
- CD81 (CD81 molecule)
- CDC40 (cell division cycle 40)
- CDC42EP4 (CDC42 effector protein 4)
- CDH10 (cadherin 10)
- CDH15 (cadherin 15)
- CDHR1 (cadherin related family member 1)
- CDK5RAP3 (CDK5 regulatory subunit associated protein 3)
- CENPI (centromere protein I)
- CENPM (centromere protein M)
- CEP76 (centrosomal protein 76)
- CGGBP1 (CGG triplet repeat binding protein 1)
- CLDN7 (claudin 7)
- CLN3 (CLN3 lysosomal/endosomal transmembrane protein, battenin)
- CNPY2 (canopy FGF signaling regulator 2)
- COL4A3 (collagen type IV alpha 3 chain)
- COLGALT2 (collagen beta(1-O)galactosyltransferase 2)
- CREB3L1 (cAMP responsive element binding protein 3 like 1)
- CT62 (cancer/testis associated 62)
- CTRB2 (chymotrypsinogen B2)
- CYP2W1 (cytochrome P450 family 2 subfamily W member 1)
- DAP (death associated protein)
- DDX18 (DEAD-box helicase 18)
- DDX19A (DEAD-box helicase 19A)
- DEXI (Dexi homolog)
- DHX9 (DExH-box helicase 9)
- DICER1 (dicer 1, ribonuclease III)
- DNAH9 (dynein axonemal heavy chain 9)
- DNAI2 (dynein axonemal intermediate chain 2)
- DR1 (down-regulator of transcription 1)
- DRAM1 (DNA damage regulated autophagy modulator 1)
- DTL (denticleless E3 ubiquitin protein ligase adapter)
- EDEM3 (ER degradation enhancing alpha-mannosidase like protein 3)
- EIF1B (eukaryotic translation initiation factor 1B)
- ELAVL1 (ELAV like RNA binding protein 1)
- ENDOU (endonuclease, poly(U) specific)
- EP300 (EP300 lysine acetyltransferase)
- ERAP1 (endoplasmic reticulum aminopeptidase 1)
- ERBB3 (erb-b2 receptor tyrosine kinase 3)
- ERGIC3 (ERGIC and golgi 3)
- ERLIN1 (ER lipid raft associated 1)
- ESR1 (estrogen receptor 1)
- F13B (coagulation factor XIII B chain)
- FAM149B1 (family with sequence similarity 149 member B1)
- FAM234B (family with sequence similarity 234 member B)
- FOXC2 (forkhead box C2)
- GCAT (glycine C-acetyltransferase)
- GNAT1 (G protein subunit alpha transducin 1)
- GNL3L (G protein nucleolar 3 like)
- GNL3LP1 (G protein nucleolar 3 like pseudogene 1)
- GOLGB1 (golgin B1)
- GSTM1 (glutathione S-transferase mu 1)
- GULP1 (GULP PTB domain containing engulfment adaptor 1)
- HACD3 (3-hydroxyacyl-CoA dehydratase 3)
- HEBP1 (heme binding protein 1)
- HLA-DRB6 (major histocompatibility complex, class II, DR beta 6 (pseudogene))
- HLF (HLF transcription factor, PAR bZIP family member)
- HLTF (helicase like transcription factor)
- HSBP1 (heat shock factor binding protein 1)
- HSPA13 (heat shock protein family A (Hsp70) member 13)
- HSPH1 (heat shock protein family H (Hsp110) member 1)
- IGHM (immunoglobulin heavy constant mu)
- IL16 (interleukin 16)
- IL21R (interleukin 21 receptor)
- KCNK7 (potassium two pore domain channel subfamily K member 7)
- KNL1 (kinetochore scaffold 1)
- LOC389906
- LOXL1 (lysyl oxidase like 1)
- LYRM1 (LYR motif containing 1)
- MAIP1 (matrix AAA peptidase interacting protein 1)
- MBNL2 (muscleblind like splicing regulator 2)
- MELK (maternal embryonic leucine zipper kinase)
- MPIG6B (megakaryocyte and platelet inhibitory receptor G6b)
- NOSIP (nitric oxide synthase interacting protein)
- PMM2 (phosphomannomutase 2)
- PNP (purine nucleoside phosphorylase)
- PROS1 (protein S)
- PTK2B (protein tyrosine kinase 2 beta)
- RNMT (RNA guanine-7 methyltransferase)
- SCYL3 (SCY1 like pseudokinase 3)
- SH3BP5 (SH3 domain binding protein 5)
- STIMATE (STIM activating enhancer)
- SYK (spleen associated tyrosine kinase)
- SYNGR3 (synaptogyrin 3)
- TLCD3A (TLC domain containing 3A)
- TMEM258 (transmembrane protein 258)
- TP53 (tumor protein p53)
- UBQLN2 (ubiquilin 2)
- VWA7 (von Willebrand factor A domain containing 7)

Down-regulated or lower (103):
ABCC6 ACOX1 ADRB2 AKAP13 AKTIP ALDH3B1 ALDOC AMD1 ANKRD49 AOX1 ARHGAP26 ARHGAP35 ASMT ATP2A3 ATP6AP2 BABAM2 BBLN BCAR3 BCL6 C14orf93 CAPN3 CAPN9 CASP10 CCL18 CCNC
CD3E CD80 CDC25A CDK16 CHML CHRNE CLDN18 COPS7B COPS8 COX7A2 COX7B CPSF7 CRB1 CUL5 CXCL2 DGCR6L DIMT1 DNAH17 DPYS DSN1 DUSP3 DUSP7 DYNC1LI2 DYNLL1 EFCAB11
EHD2 ELAVL1 ELAVL4 ETF1 FERMT2 FLAD1 GABBR2 GAR1 GNPAT GPD2 GPR161 HFE IFT81 IL1R1 ILRUN ITGB5 KCND3 KCNK15 KLF15 KLK13 LAMP1 LBR LPCAT4 MAPK9 MIF
MNAT1 MSH6 MTCL1 NET1 NFIB NPAS2 NR4A3 NRP1 NRSN2 NRTN POP4 PPP1R14B PRMT8 RAB5IF RPAIN SASH3 SLC39A8 SPAG7 STAT5B TRAPPC6A TRPM3 WIPF2 ZNF132 ZNF783 ZNF79
ZNHIT2 ZNHIT3 ZNHIT6
